Set: Nafamostat (mesylate)_LoVo
Species: Homo sapiens
Database: Harmonizome dataset Tahoe Therapeutics Tahoe 100M Perturbation Atlas
Description: Nafamostat (mesylate) perturbation in LoVo cell line (Tahoe Therapeutics)
Set type: drug perturbation
Association: gene-drug perturbation associations by differential expression of gene following drug perturbation
Measurement: gene expression by RNA-seq

Increased expression (100):
- RPL4 (ribosomal protein L4)
- DSPP (dentin sialophosphoprotein)
- EZR (ezrin)
- RPS6 (ribosomal protein S6)
- LMO7 (LIM domain 7)
- RPS12 (ribosomal protein S12)
- THSD4 (thrombospondin type 1 domain containing 4)
- RPS2 (ribosomal protein S2)
- MYO1E (myosin IE)
- RPS3 (ribosomal protein S3)
- AKAP13 (A-kinase anchoring protein 13)
- LAMA4 (laminin subunit alpha 4)
- SLCO1B3 (solute carrier organic anion transporter family member 1B3)
- FLNB (filamin B)
- EIF1 (eukaryotic translation initiation factor 1)
- RPL26 (ribosomal protein L26)
- MPRIP (myosin phosphatase Rho interacting protein)
- PELI1 (pellino E3 ubiquitin protein ligase 1)
- IMMP2L (inner mitochondrial membrane peptidase subunit 2)
- P3H2 (prolyl 3-hydroxylase 2)
- CD55 (CD55 molecule (Cromer blood group))
- SRRM2 (serine/arginine repetitive matrix 2)
- PDE4D (phosphodiesterase 4D)
- PKP2 (plakophilin 2)
- PRSS3 (serine protease 3)
- CEACAM5 (CEA cell adhesion molecule 5)
- CALB1 (calbindin 1)
- TC2N (tandem C2 domains, nuclear)
- LGR5 (leucine rich repeat containing G protein-coupled receptor 5)
- RBM25 (RNA binding motif protein 25)
- RPLP1 (ribosomal protein lateral stalk subunit P1)
- IFI6 (interferon alpha inducible protein 6)
- RIMKLB (ribosomal modification protein rimK like family member B)
- B4GALNT3 (beta-1,4-N-acetyl-galactosaminyltransferase 3)
- RAD51B (RAD51 paralog B)
- RPS18 (ribosomal protein S18)
- HSP90AA1 (heat shock protein 90 alpha family class A member 1)
- RPL37A (ribosomal protein L37a)
- NPM1 (nucleophosmin 1)
- RPL5 (ribosomal protein L5)
- RPS14 (ribosomal protein S14)
- MUC13 (mucin 13, cell surface associated)
- MYOF (myoferlin)
- VCL (vinculin)
- SP100 (SP100 nuclear body protein)
- KRT18 (keratin 18)
- RBM39 (RNA binding motif protein 39)
- KTN1 (kinectin 1)
- EGR1 (early growth response 1)
- OAS3 (2'-5'-oligoadenylate synthetase 3)
- NR4A1 (nuclear receptor subfamily 4 group A member 1)
- KCNK1 (potassium two pore domain channel subfamily K member 1)
- ITGA2 (integrin subunit alpha 2)
- RPL12 (ribosomal protein L12)
- RPL17-C18orf32 (RPL17-C18orf32 readthrough)
- LAMB3 (laminin subunit beta 3)
- RPS8 (ribosomal protein S8)
- HLA-A (major histocompatibility complex, class I, A)
- ITGB4 (integrin subunit beta 4)
- PRRC2C (proline rich coiled-coil 2C)
- EPB41L1 (erythrocyte membrane protein band 4.1 like 1)
- DST (dystonin)
- JUN (Jun proto-oncogene, AP-1 transcription factor subunit)
- PTMA (prothymosin alpha)
- HNRNPA1 (heterogeneous nuclear ribonucleoprotein A1)
- MACF1 (microtubule actin crosslinking factor 1)
- PARP14 (poly(ADP-ribose) polymerase family member 14)
- DOCK5 (dedicator of cytokinesis 5)
- ERO1A (endoplasmic reticulum oxidoreductase 1 alpha)
- CTNNA1 (catenin alpha 1)
- SLC20A1 (solute carrier family 20 member 1)
- LRRFIP1 (LRR binding FLII interacting protein 1)
- RPL18 (ribosomal protein L18)
- CUX1 (cut like homeobox 1)
- ENO1 (enolase 1)
- EMP1 (epithelial membrane protein 1)
- RPS19 (ribosomal protein S19)
- SLC38A2 (solute carrier family 38 member 2)
- SLCO1B3-SLCO1B7 (SLCO1B3-SLCO1B7 readthrough)
- CEMIP (cell migration inducing hyaluronidase 1)
- FOXP1 (forkhead box P1)
- RHPN2 (rhophilin Rho GTPase binding protein 2)
- HLA-B (major histocompatibility complex, class I, B)
- TPM3 (tropomyosin 3)
- TBC1D8 (TBC1 domain family member 8)
- SET (SET nuclear proto-oncogene)
- LOC102724023 (glutamine amidotransferase class 1 domain containing 3B)
- MX1 (MX dynamin like GTPase 1)
- ANXA2 (annexin A2)
- OXSR1 (oxidative stress responsive kinase 1)
- SEPTIN9 (septin 9)
- CAPRIN2 (caprin family member 2)
- RPL23 (ribosomal protein L23)
- SEPTIN10 (septin 10)
- HSP90AB1 (heat shock protein 90 alpha family class B member 1)
- ITGA6 (integrin subunit alpha 6)
- EPHA2 (EPH receptor A2)
- RPL36 (ribosomal protein L36)
- ST14 (ST14 transmembrane serine protease matriptase)
- ZC3HAV1 (zinc finger CCCH-type containing, antiviral 1)

Decreased expression (100):
GAPDH, EPS8, HSPA5, MDM2, GFPT1, PDIA3, COG5, TRIM2, MON2, PHLDA1, USP3, CXADR, CALU, GARS1, GOLGA4, ASNS, SEC31A, CANX, TMSB10, RAB1A, HSP90B1, CCNI, ATP5F1B, POLR2A, COPB2,
POU2F1, GLG1, HSPA9, PPP2CA, PTPRR, PIK3C2A, HMGA1, NDRG1, CCND2, SEC24A, TMEM263, ETNK1, RARS1, IARS1, RNF145, RLF, SLC7A11, PRRC1, CLINT1, NKTR, AP3B1, TMEM165, UBE2H, RPS23, CNOT2,
RPS15, COPB1, MAP3K2, CNOT1, SETD5, GORASP2, KCMF1, SRP54, TTC3, ZFR, APAF1, BTBD9, RPS21, TAX1BP1, P4HB, SMCHD1, PHIP, SHROOM3, UBA6, GAN, MAP4K5, ZNF638, RHOA, GALNT3, AVL9,
NFIA, TMED2, AGR2, POTEF, CARS1, GDF15, CLTC, STARD4, RAP1B, UHMK1, RAD21, PDE8A, GOSR1, ZCCHC7, FBXW7, ARFGEF3, RNF19A, SUCO, RBPJ, SEC24D, CDC50A, NF1, NBAS, RPL8, SEL1L
